Organism: Mus musculus
Source: Enrichr library Microbe Perturbations from GEO
Set type: genes differentially expressed after infection
Resource: http://www.ncbi.nlm.nih.gov/geo/

Up-regulated or higher (336):
H2bc13, Rpl41, Rrm2, Dbi, Pglyrp1, H1f0, Cmpk1, Pgk1, Gm6682, Gm10481, S100a9, Atp5mg, Hmgn5, Orc6, Cox4i1, Cmc1, Selenoh, C1qc, Stk39, Atp5f1e, Cops2, Ppia, Rpl22l1, Ssr2, H4c9,
Psmd6, Gm5523, Bcap29, Bmp2k, Rpl14, Cbx3, Rexo2, Smc2, Rrbp1, H2ac19, Eif3f, Churc1, Timm17a, H3c2, Cks1b, Ifitm1, Psmb8, Rap1a, Osbpl3, Psmb9, Id2, H2bc14, Ndufc2, S100a8, Cstdc4,
H2ac10, Zfas1, Psmb1, Rbm3, Hmgb2, Akr1a1, Nucks1, Calm3, Eaf2, Sp140, Psmb3, Psma1, Psma7, Bub1b, Cadm1, Cxcr2, Cdkn3, Ccr5, Txn1, Kif11, Lsm5, 1110004F10Rik, H2ac23, Rps27l, Rps29,
S100a6, Sh2d1a, Ctla4, Tnfrsf12a, Serpinb6b, Ufsp2, Ifitm2, Hint1, Mad2l1, Anxa2, Bcl2a1d, Il1r2, Rps12, Vrk1, Il18r1, Cd48, Zfp52, Snrpd1, Bcl2a1a, Ly6a, Sar1b, Gm6195, Shcbp1, Ccnb1, Gzmb,
Micos13, Cops5, Zfp36l2, Manf, Erh, Ptpn22, Tubb5, Rn7sk, Slc25a4, Lgals1, Mybl1, Igkv1-117, Cdk1, Pdia4, Cd8b1, Speer1m, Mrpl33, Fundc2, Csf3r, H2ac7, Erp44, H4c4, Rps11, Zfp1003, Pycard,
Bcl2a1c, Plbd1, Ube2l3, Myo1f, Nme1, Rpl8, S100a4, Uchl5, Cenpe, Rpl37, Rps10, Gstp1, Clec4d, Ccl5, Gm14305, Dctn6, Chil3, Spcs1, Ccna2, H2bc23, Lilrb4a, Brk1, Erg28, Cirbp, Ly6c1,
Glrx3, Ciao2a, Gng10, Brix1, Runx3, Prr11, 2610524H06Rik, Psmd12, Lilrb4b, Gm14430, Sem1, Camp, Rpa3, 1110059E24Rik, Lsm6, Gzma, Tacc3, Tyrobp, Thy1, Kif23, Txndc17, Tmed2, Ndufa2, H2ax, Snapc5,
Pf4, C5ar1, Plk1, Rpl39, Klrc1, Tuba1c, Anxa5, Glrx, Snrpa1, Slc40a1, Ctsd, Mmp8, Ndufb6, Ndufa1, Psma2, H2az1, Mrps18c, Ctla2a, mt-Co2, Knl1, H3c11, Sec11c, Tpx2, Atp6v1f, Ighv1-26,
Etfa, Bub1, Cxcl2, Cox7b, H2bc9, Aif1, Sesn1, Nme2, Lmnb1, Kpna2, Casp4, Retnlg, Fus, Pa2g4, Gpr171, Stmn1, Ostc, Ncapg, Hat1, Kif15, Tigit, Mtdh, Cxcr3, H2bc7, Ccl6,
Mif, Ndfip1, Il18rap, 5730408K05Rik, Tuba1b, Fkbp2, Birc5, Lman1, Lsm3, Ppbp, Pomp, Cep55, Syce2, H3c10, Atp5mf, Klrg1, Lcn2, Magoh, Creld2, Dynlt2b, S100a10, Actg1, H3c3, Jchain, Prdx1,
Top2a, Nkg7, Rpl24, Hp, H3c8, Gm4832, Cks2, Mrc1, Wfdc17, Rad51, Eno1b, Mzb1, Magohb, Cd83, Hprt1, Rab8b, Park7, H4c6, Alg5, Ddit4, H2ac21, Cox5a, Gm2026, H4c16, Arhgap11a,
Vcam1, Rpl34-ps1, Gm5177, Cox17, Ube2c, Pcna, H2ac15, Ngp, Igf1, Il2rb, IL1F9, Il1b, Crip1, Gapdh, Ccnb2, H4c1, Gm14434, Etfb, Snrpe, Speer3, Rpl14-ps1, Snord82, Eno1, AW112010, Eif2s1,
Bola2, Gm12070, Taf10, Hmgn2, Myl12a, Sec61g, H3c6, Ssr4, H4c14, H4c2, Igkv6-15, Lgmn, Cd63, Eif4h, Mki67, S100a11, Tipin, Cd3d, Ywhae, Sec61b, HIST1H2AP, Itgb1, H2ac18, Psma6, Casp1,
Basp1, Pclaf, Atp5mk, Trip13, Igk-V1, H4c3, Snrnp25, Mrpl18, Tubb2a, Slpi, Leprotl1

Down-regulated or lower (264):
Nxf1, Tec, Spib, Cyb561a3, Dmxl1, Dnajc7, Ifi209, Jun, Ptprj, Kmt2c, Syk, Strbp, Cul3, Sfpq, Tcf20, Fchsd2, Zfp36, Washc4, Spop, Rgs2, Fubp1, Itsn2, Wtap, Ddx6, Rpl4,
Zfp831, Gatad2b, Crebbp, Ikzf1, Atf7, Bdp1, Malat1, Ccnd2, Angptl1, Iqgap1, Gm10825, Malt1, Mir328, Samd9l, Safb2, Max, Syvn1, Pabpn1, Ube2d2a, Parp8, Luc7l2, Rab7, Sptbn1, Creb1, Slc15a4,
H2-T24, Cbl, Gm15455, Safb, Man1a2, Rigi, Clk1, Chst3, Irf2, Lyn, Ly6d, Vezf1, Gvin4, H2-Ob, Trim30d, Ceacam1, Ap3b1, Macf1, Supt20, Shisa5, Cd2, Zc3h11a, B3gnt5, Cd180, Rsf1,
Ltb, Zmym5, Mycbp2, Gm5431, Zfp207, Ly6e, Dock8, Chd3, Arl6ip1, Stip1, Ash1l, Ddx46, Stat1, Cd19, Dynlrb1, Bptf, Cd22, Caprin1, Atp1b1, Btg1, Atf7ip, Arid1a, Ncoa3, Fcer2a, Anp32a,
Ddx17, Hsp90aa1, Nedd4, Xist, D130062J21Rik, Samhd1, S1pr1, Kdm5a, Rsrc2, Hhex, Mcl1, Cd37, Ms4a4a, Clk3, Rn4.5s, Klf2, Cd24a, Fcrla, Chd4, Prpf4b, Bclaf1, Ctse, Tra2a, Sub1, Wnk1,
Camsap2, H1f2, Ptpn6, Epc1, Hsp90ab1, Msn, Kmt2a, Ly9, Dgka, Klf6, Rab24, Rbm39, Tfrc, Cd72, Trim30a, Bsdc1, Siglecg, Arf3, G530012D18Rik, Hnrnph1, Ms4a1, Smarce1, Nsd1, Art2b, Kmt5b,
Tut4, Ahsp, Cd53, Amy2a4, Krtap5-3, 9930111J21Rik2, Med13, Jak1, Foxp1, Map3k1, Pik3ap1, H3f3b, Arid4a, Fkbp4, Rnase6, Mtss1, Atrx, Snora5c, Hsph1, Crebrf, Cmah, Fcmr, Kdm3b, Mir207, Tnfaip3,
Plk2, Adgre5, Zfc3h1, Nipbl, Chd2, Sh3bp5, Hdac9, Sf3b1, Snx2, Iglc3, Dynll1, Cd79b, Cblb, Serinc3, St13, Clk4, Rbm5, Lef1, Cct8, Btg2, Hspa8, Tnfrsf13c, Hnrnpa2b1, BC094916, Ep300,
Hemgn, Tmod3, Dnaja1, Amy2a5, Hnrnph3, Cxcr4, Satb1, Kmt2d, Txlng, Ccm2, Trp53, Prkcd, Bcl11a, Prrc2c, L3mbtl3, Eif4a2, Sbno1, Rasgrp1, Zfp36l1, Akap8, Ca2, Huwe1, Sf1, Kat6a, Ifi203,
Dusp6, Myadm, Nckap1l, Ddx5, Ubr1, Klhl24, Brwd1, Prpf38b, D17H6S56E-5, Sp100, Dusp10, Ttc1, Pecam1, Hnrnpf, Lbh, Pde7a, Ythdc1, Ogt, Xkrx, Smg1, Rhoa, Ca1, Clec2i, Txnip, Evl,
H3f5, Ccr7, Baz1b, Ikzf3, Canx, Gdi1, Pnisr, Mdm4, A630001G21Rik, Dctn5, Gpr18, Ralgps2, Frat2, Pnn

Gene set: influenza A_mouse_spleen, 7 days post-infection_GSE57454_microbe:324
Study: GSE57454
